Gene set: BRD-K90446118_-666_A375_6.0_h_10.0_um
Species: Homo sapiens
Database: Harmonizome dataset LINCS L1000 CMAP Signatures of Differentially Expressed Genes for Small Molecules
Set type: small molecule perturbation
Association: gene-small molecule associations by differential expression of gene following small molecule perturbation
Measurement: gene expression by L1000 assay

Increased expression (24):
C3, CCL19, C1S, CH25H, ENPP2, EFEMP1, BCL3, ALOX5AP, IGKC, SELENOP, COL4A2, ATP6V0E2, ABCA8, IGKV1-5, IGKV4-1, PLPP3, LMO4, SLC15A2, 1060P11.3, FBLN1, CAPG, RHOB, SERPING1, CLU

Decreased expression (9):
ZBTB18 H2AZ2 COL10A1 CCNE2 PDE10A CPE MYBL1 MSLN CDCA4
